Gene list: GSE166920 6 V 5 ADALIMUMAB HUMAN
Species: Homo sapiens
Database: Enrichr library RummaGEO DrugPerturbations 2025
Study: GSE166920
Set type: genes differentially expressed after treatment with a drug or compound
Resource: https://rummageo.com/

Up-regulated or higher (1389):
AARS2, ABCA6, ABCF1, ABHD17C, ABI1, ABL2, ABRAXAS2, ABTB2, ACBD5, ACHE, ACLY, ACOD1, ACOT9, ACP2, ACP7, ACSL1, ACSL4, ACSL5, ACTA2, ACTN4, ACTR1A, ACVRL1, ADAM11, ADAM19, ADAMTS14,
ADAMTS4, ADAR, ADARB1, ADGRB2, ADGRE1, ADIRF, ADM, ADORA2A, ADPGK, ADPRS, AFF2, AGER, AGK, AGPAT3, AGRN, AHCYL2, AIDA, AIFM2, AIM2, AIMP2, AK2, AK4, AK8, AKAP7, AKIRIN1,
ALAS1, ALCAM, ALDH1A2, AMER1, ANK2, ANKIB1, ANKRD1, ANKRD13A, ANKRD22, ANKRD33B, ANKRD62, ANKS4B, ANTXR2, ANXA8L1, AP1S3, AP5B1, APIP, APOA2, APOBEC3C, APOBEC3F, APOBEC3G, APOH, APOL1, APOL2, APOL3,
APOL6, AQP9, ARAP2, ARFRP1, ARHGAP9, ARHGEF11, ARHGEF2, ARHGEF4, ARID1A, ARID4B, ARID5A, ARID5B, ARL2BP, ARL4A, ARL5B, ARL6IP5, ARL8B, ARLN, ARNT2, ARTN, ASAP1, ASS1, ATF3, ATG16L1, ATP10B,
ATP11C, ATP2A2, ATP6V0A2, ATP8B2, ATXN2L, ATXN7, ATXN7L1, AVEN, AVIL, B2M, B4GALT1, B4GALT4, B4GALT5, BACC1, BACH2, BAG1, BAK1, BASP1, BATF, BATF2, BATF3, BAZ1A, BAZ2A, BCL11A, BCL11B,
BCL2, BCL2A1, BCL2L13, BCL2L14, BCL3, BCL6, BCL9L, BHLHE22, BHLHE40, BIRC2, BIRC3, BLOC1S3, BLTP3A, BLVRA, BLZF1, BMAL2, BMP2, BMP6, BMP7, BMPR2, BNIP3, BPGM, BRCA2, BRD2, BRIP1,
BRMS1L, BST2, BTG1, BTG3, BTN2A1, BTN3A2, BTN3A3, BZW1, C11orf96, C17orf58, C17orf67, C19orf12, C1orf122, C1R, C1RL, C1S, C21orf91, C2CD4B, C2orf69, C2orf92, C3orf38, C3orf52, C4orf36, C5orf15, C8orf48,
C9orf72, CACNB3, CALHM6, CAMK1G, CAMK2A, CASP1, CASP10, CASP3, CASP4, CASP5, CASP7, CASP8, CASZ1, CBX4, CBX6, CCDC50, CCDC90B, CCDC97, CCL14, CCL15, CCL17, CCL19, CCL23, CCL3, CCL4,
CCL4L2, CCL5, CCM2, CCM2L, CCNK, CCNYL1, CCR7, CCRL2, CD200, CD274, CD38, CD40, CD44, CD48, CD59, CD70, CD80, CD82, CD83, CDC26, CDC42EP2, CDC42SE2, CDC73, CDH22, CDK16,
CDK17, CDK18, CDKN2A, CDKN2B, CDPF1, CDYL, CDYL2, CEBPB, CELF1, CEMIP, CEP135, CEP19, CERS6, CES4A, CFAP65, CFAP95, CFB, CFLAR, CGAS, CGN, CGNL1, CHCHD3, CHD8, CHI3L2, CHIC1,
CHKB, CHMP4B, CHMP5, CHRNA6, CHST2, CIB2, CIMAP1B, CKAP4, CKB, CLASP1, CLCF1, CLDN12, CLEC16A, CLEC2D, CLEC4D, CLIC2, CLIC4, CLINT1, CLN5, CLSPN, CLU, CMPK2, CMTM6, CMTR1, CNDP2,
CNKSR3, CNTLN, COA1, COL1A1, COL5A3, COQ10B, CORO2B, COX17, COXFA4L3, CPEB2, CPEB4, CPXM1, CRAMP1, CREB3L4, CREG1, CRY2, CRYBG1, CSAG3, CSF2RB, CSRNP1, CSRNP2, CSTA, CSTF3, CTNNA1, CTNNBL1,
CTSO, CTSS, CUL1, CXCL10, CXCL11, CXCL13, CXCL9, CYB5A, CYB5R3, CYBC1, CYLD, CYP27B1, CYP2A6, CYP7B1, CYRIA, CYTH1, DAPP1, DAXX, DBNL, DCK, DCLK3, DCP1A, DCTN4, DDAH1, DDX47,
DDX50, DDX59, DDX60, DECR1, DEFB1, DENND1B, DENND5A, DEPP1, DERL1, DESI2, DHX58, DIP2B, DLGAP4, DLL4, DNAJA1, DNAJA4, DNAJB4, DNAJB6, DNAJC7, DNPEP, DOP1A, DPEP2, DPP3, DPPA3, DRAM1,
DSCAM, DSE, DTD1, DTNB, DTX2, DTX3L, DUSP12, DUSP5, DYNC1LI1, DYNLL1, DYNLT1, EBF4, EBI3, ECE1, EDARADD, EDEM1, EDN1, EED, EEF1AKMT3, EFHD2, EFL1, EHD1, EHD4, EHF, EHHADH,
EIF1AY, EIF2AK2, EIF4ENIF1, EIF5, ELF4, ELMO2, ELOA, ELOVL7, EME2, ENDOD1, ENO1, ENPP4, ENTPD5, ENTREP3, EPM2AIP1, EPOP, EPS15, EPSTI1, ERGIC1, ERICH1, ERLIN1, ERP44, ETF1, ETS1, ETS2,
ETV3, ETV3L, ETV7, EXOC2, EXOC3L4, EXOC5, EZH2, FAM120AOS, FAM177A1, FAM20A, FARP2, FASLG, FASN, FBRS, FBXO6, FBXO7, FBXW4, FCAMR, FCER1G, FERMT2, FFAR3, FGD2, FGF22, FHIP2A, FKBP11,
FLOT2, FNBP4, FNIP2, FOSL1, FOSL2, FOXN2, FPGS, FSCN1, FSD1L, FSTL1, FSTL3, FTH1, FUBP1, FUT4, FXYD6-FXYD2, FYCO1, FYTTD1, G0S2, G3BP2, GABPB1, GADD45A, GADD45B, GADD45G, GALNT2, GART,
GAS6, GATAD1, GBP1, GBP2, GBP4, GBP5, GCGR, GCH1, GCLM, GCNT4, GDI1, GFPT2, GIMAP5, GINM1, GJA4, GJB2, GJD3, GLIPR2, GLP1R, GLS2, GMPR, GNE, GNG5, GNPNAT1, GNS,
GOLGA4, GOSR2, GPAT4, GPBP1, GPC5, GPD2, GPR132, GPR137B, GRAMD1A, GRINA, GRIPAP1, GRK3, GRSF1, GSDMD, GTF2B, GTF2H3, GTPBP1, GTPBP2, GTPBP4, GUCD1, GUCY1A1, GUCY1B1, GYPC, GYS1, H3-3B,
H6PD, HAPLN3, HARS1, HAS2, HAX1, HCAR3, HCFC1, HEATR6, HEG1, HELB, HELZ2, HERC5, HERC6, HERPUD2, HES4, HESX1, HIF1A, HILPDA, HIRA, HIVEP1, HIVEP2, HLA-A, HLA-B, HLA-C, HLA-DOB,
HLA-E, HLA-F, HLX, HMGCS1, HMGN3, HMSD, HOMER2, HOMEZ, HPN, HPRT1, HS3ST3A1, HS3ST3B1, HSCB, HSD11B1, HSF5, HSH2D, HSPB1, HYCC2, ICAM1, IDO1, IDO2, IER2, IER5, IFI16, IFI27,
IFI35, IFI44, IFI44L, IFIH1, IFIT1, IFIT2, IFIT3, IFIT5, IFITM1, IFITM3, IFNAR2, IFRD1, IGF1R, IGF2BP3, IGFBP3, IGFBP4, IGFBP6, IGSF8, IKBKG, IL10, IL10RA, IL12B, IL12RB2, IL15, IL15RA,
IL18BP, IL18R1, IL18RAP, IL2RA, IL33R, IL36G, IL4R, IL7, IL7R, IMP4, IMPA1, INO80D, INSIG2, INSL3, IPCEF1, IPPK, IQGAP1, IRAK4, IRF1, IRF2, IRF4, IRF7, IRF9, ISG15, ISG20,
ISOC1, ITGA1, ITGB8, ITPR3, JADE2, JADE3, JAG1, JAK1, JAK2, JAK3, JMJD7, JPT2, KANK1, KANSL3, KARS1, KCND3, KCNE1, KCNE5, KCNH8, KCNJ2, KCNK15, KCTD14, KDM2A, KDM6A, KIAA0040,
KIAA1191, KIF1B, KIF5B, KLF3, KLF5, KLF6, KLHDC7B, KLHL27, KPNB1, KYNU, L2HGDH, LACTB, LAD1, LAG3, LAMA4, LAMP3, LAP3, LARP1, LARP4, LARP4B, LBP, LDHA, LDLR, LHFPL1, LHFPL6,
LILRB4, LIMK2, LIPG, LITAF, LMBR1, LMF2, LMNB1, LNPEP, LONP1, LONRF1, LRCH3, LRP10, LRP12, LRRC38, LRRCC1, LRRFIP2, LRRIQ4, LY75-CD302, LYN, LYRM1, LYSMD2, LZTS1, MACROH2A2, MAD2L2, MAFF,
MAFG, MAML2, MANEAL, MAOA, MAP1LC3A, MAP3K13, MAP3K5, MAP3K8, MAP4, MAPK11, MAPK1IP1L, MAPKBP1, MARCHF3, MARCHF9, MARCKS, MARCKSL1, MARK3, MARVELD2, MASTL, MBNL1, MCHR1, MCL1, MCOLN2, MDK, MEAK7,
MED10, MED13, MED15, MED17, MESD, METTL1, MFN1, MGRN1, MGST1, MICAL2, MICB, MIER1, MIIP, MIPOL1, MLKL, MLLT11, MLLT6, MMAA, MMAB, MMP12, MMP28, MMP7, MN1, MNDA, MOB1B,
MOGAT2, MOV10, MPZL1, MRPL14, MRPL32, MRPL40, MRPL44, MRPS35, MRPS6, MRTFA, MSANTD3, MSRB1, MT1B, MT1E, MT1F, MT1M, MT1X, MT2A, MTHFD2, MTRR, MUC1, MVP, MX1, MX2, MYD88,
MYH11, MYH7, MYH9, MYL12A, MYL5, MYLK3, MYO10, MYO1G, MYT1, N4BP1, N4BP2L1, NABP1, NADK, NAMPT, NAPSA, NAV1, NBPF8, NCCRP1, NCDN, NCOA7, NDP, NDUFA9, NECAP1, NECTIN2, NEMP1,
NEURL3, NEXN, NFE2L1, NFE2L2, NFE2L3, NFIL3, NFKB1, NFKB2, NFKBIA, NFKBIE, NFKBIZ, NIBAN1, NINJ1, NIPAL4, NIT2, NKIRAS2, NLGN4Y, NLRC5, NMI, NNMT, NOC3L, NOCT, NOD1, NOD2, NOL4,
NOTCH4, NPLOC4, NPPC, NR1H3, NR4A3, NRAS, NREP, NRG2, NRP2, NRSN2, NSUN2, NSUN7, NT5C3A, NTN1, NUAK2, NUB1, NUDCD1, NUDT10, NUP153, NUP98, NXPH3, OAS1, OAS2, OASL, ODF2L,
OGDH, OGFR, OGFRL1, OPTN, OR1I1, OR2A25, OR2I1, ORM1, OSBPL9, OSCAR, OSR2, OTUD4, OTUD7A, PAG1, PALM2AKAP2, PANK2, PANX1, PARP10, PARP12, PARP14, PARP9, PATL1, PAX3, PAX5, PCGF5,
PCNX1, PCNX3, PDCD1LG2, PDE4B, PDGFRA, PDGFRL, PDHX, PDIA3, PDLIM5, PDPN, PFKFB3, PFKP, PFN1, PGAM4, PHACTR2, PHF11, PHLDA2, PHLPP2, PI4K2B, PI4KB, PIGX, PIM2, PIM3, PIP4K2C, PIP5K1A,
PITPNB, PITX1, PIWIL4, PLA1A, PLAA, PLAAT4, PLAC8, PLAGL1, PLAGL2, PLAT, PLEKHG1, PLEKHG2, PLEKHG3, PLEKHO1, PLGRKT, PLK3, PLSCR1, PM20D2, PMAIP1, PML, PMP22, PNKD, PNPT1, PNRC1, POGLUT1,
POLK, POLR1B, POLR2D, POLR3C, POLR3D, POMGNT1, POMP, POTEF, POTEH, PP2D1, PPA1, PPDPF, PPM1K, PPP1CB, PPP1R15B, PPP1R18, PPP3CC, PPTC7, PRAME, PRDM1, PRICKLE3, PRKAB1, PRKAR2B, PRMT1, PRP4K,
PRPF3, PRPF38B, PRRC2C, PRRG4, PRRT2, PRRX1, PRSS23, PSD3, PSEN2, PSMA2, PSMA3, PSMA4, PSMA5, PSMA6, PSMB10, PSMB2, PSMB8, PSMB9, PSMC1, PSMD11, PSME1, PSME2, PTGER4, PTGIR, PTPN1,
PTPN2, PTPN20, PTPRA, PTPRJ, PTX3, PVR, PXT1, QTMAN, RAB10, RAB11A, RAB12, RAB18, RAB29, RAB2B, RAB30, RAB39A, RAB8B, RABGGTA, RAD51D, RALYL, RAMP1, RAP1B, RAP2C, RAPGEF2, RARRES1,
RASGRP1, RASSF4, RASSF8, RBBP9, RBCK1, RBM17, RBM19, RBM34, RBM43, RBMS1, RBMXL1, RBP5, RC3H2, RCN1, RCSD1, RDH14, RDX, REL, RELA, RELB, REM1, RFTN1, RFX2, RFX5, RHBDF2,
RHOU, RICTOR, RIGI, RIMOC1, RIPK1, RIPK2, RIPOR3, RMC1, RNASEH2A, RNF114, RNF115, RNF144B, RNF19A, RNF19B, RNF213, RNF24, RNF31, RNF34, RRAGC, RSAD2, RSPRY1, RTCB, RTP4, RUBCN, RUNX2,
RUSC1, RWDD2B, RXFP1, S100A11, S100A3, SAMD10, SAMD9, SAMD9L, SAMSN1, SAP30BP, SBNO2, SBSN, SCAF1, SCAMP3, SCARB2, SCG3, SCN1B, SCN9A, SCO1, SCO2, SCYL3, SDC4, SDE2, SEC14L2, SEC14L3,
SEC23B, SEC24A, SEC61G, SECISBP2L, SECTM1, SEL1L3, SELENOI, SELENOS, SELENOW, SEMA3C, SEPTIN11, SERPINA1, SERPINB1, SERPINB7, SERPINB9, SERPING1, SERTAD1, SERTM2, SF1, SFR1, SGCB, SGPP2, SHFL, SHISAL1, SINHCAF,
SLAMF1, SLAMF7, SLC15A3, SLC15A4, SLC18A1, SLC1A2, SLC1A3, SLC24A3, SLC25A12, SLC25A25, SLC25A28, SLC25A37, SLC2A6, SLC30A1, SLC30A4, SLC30A7, SLC31A2, SLC35G1, SLC35H1, SLC37A1, SLC37A3, SLC38A1, SLC38A5, SLC39A14, SLC39A8,
SLC41A2, SLC50A1, SLC6A12, SLC71A1, SLC8A3, SLCO3A1, SLCO4A1, SLCO5A1, SLFN12, SLK, SMAD1, SMARCA1, SMARCA5, SMCHD1, SMCO2, SMCO4, SMG1, SMIM12, SMIM18, SMIM3, SMIM38, SMURF1, SNX10, SNX20, SNX27,
SOCS2, SOCS3, SOD2, SOX2, SOX5, SP100, SP140, SP140L, SPART, SPATA13, SPATC1, SPECC1, SPHK1, SPPL2A, SQLE, SQOR, SRC, SREBF2, SRF, SRGN, SRI, SRSF12, SRSF4, SS18, SSB,
SSTR2, ST20-MTHFS, ST3GAL2, ST3GAL4, STAMBPL1, STAP2, STARD4, STAT1, STAT2, STAT3, STAT4, STAT6, STIMATE, STK17A, STK26, STK4, STOM, STOML1, STRC, STRIP2, STRN3, STX11, STX16, STX17, STXBP5,
SVEP1, SYMPK, SYNPO, SYNPO2, SZRD1, TAB2, TAB3, TAGLN2, TANC1, TANK, TAPBP, TARS1, TASOR2, TBC1D10A, TBC1D22B, TBC1D2B, TBC1D9, TBK1, TBX21, TCAF2, TDRD7, TENT2, TENT5A, TFB1M, TFEC,
TFG, TFPI2, TGFA, TGIF2, TGM2, THAP3, TIA1, TIAM2, TIFA, TINF2, TJP1, TJP2, TLE1, TLK2, TLL2, TLR8, TM9SF4, TMCC2, TMED4, TMED7-TICAM2, TMEM106A, TMEM131, TMEM140, TMEM150B, TMEM151B,
TMEM171, TMEM237, TMEM268, TMEM35B, TMEM41A, TMEM47, TMEM50A, TMEM62, TMEM63B, TMEM72, TMEM74B, TMEM87A, TMPRSS13, TMSB10, TMTC1, TMX1, TNFAIP1, TNFAIP2, TNFAIP3, TNFAIP6, TNFAIP8, TNFRSF14, TNFRSF9, TNFSF10, TNFSF13B,
TNIP1, TNIP2, TNIP3, TNNT2, TNPO1, TNPO2, TOMM5, TOP1, TOP3A, TOR1B, TOX4, TP53INP2, TPD52, TPGS1, TRADD, TRAF1, TRAF3IP2, TRAF5, TRAFD1, TRANK1, TRIM11, TRIM21, TRIM22, TRIM25, TRIM26,
TRIM5, TRIM56, TRIM6-TRIM34, TRIP10, TRIP4, TRPA1, TRPC4AP, TSC22D2, TSFM, TSPAN33, TSR3, TTC14, TTC4, TTC9C, TUBA1A, TUBA1C, TUBB, TUBB4B, TUBB6, TWIST1, TXLNA, TXN2, TYW5, UBA1, UBA6,
UBB, UBC, UBD, UBE2A, UBE2D1, UBE2E2, UBE2F, UBE2J1, UBE2L3, UBE2L6, UBE2N, UBE2Q1, UBE2Z, UBP1, UBQLN2, UBR1, UBR4, UBXN4, UGCG, ULBP2, ULK2, UNC93B1, UPB1, USO1, USP11,
USP12, USP15, USP18, USP25, USP33, USP53, UTP23, UXS1, VAMP5, VASN, VAV2, VCAM1, VDAC1, VEGFC, VILL, VMA22, VMP1, VOPP1, VRK2, WARS1, WDFY1, WDR47, WDR55, WDR86, WSB1,
WTAP, XAF1, XIAP, XPNPEP1, XRN1, YBX3, YEATS2, YME1L1, YRDC, YWHAG, ZBTB10, ZBTB17, ZC3H12A, ZC3H7A, ZC3H7B, ZC3HAV1, ZC3HC1, ZDHHC9, ZFHX2, ZFP36, ZFYVE26, ZGPAT, ZHX1, ZMIZ2, ZNF107,
ZNF24, ZNF267, ZNF296, ZNF366, ZNF395, ZNF442, ZNF462, ZNF618, ZNF774, ZNFX1, ZNG1A, ZNG1C, ZNRF2, ZUP1

Down-regulated or lower (1528):
ABAT ABCA2 ABCB4 ABCB9 ABCC5 ABCD3 ABHD10 ABHD12 ABHD15 ABHD17A ABHD2 ABHD6 ABI2 ABI3 ABITRAM ABL1 ABLIM3 ACACB ACAD8 ACAP2 ACD ACE ACOT11 ACOT13 ACOX2
ACP5 ACSF2 ACSS1 ACVR2A ACVR2B ADAM10 ADAMTS8 ADCY7 ADCYAP1 ADIPOR1 ADISSP ADNP ADORA3 ADSS2 AGBL5 AGO1 AGO2 AGO3 AGPAT2 AHCY AHNAK AHRR AIF1 AIFM1 AK1
AKAP11 AKNA AKR1A1 AKR7A2 ALDH3B1 ALDH9A1 ALOX5 AMPD2 AMY2A ANAPC15 ANG ANKH ANKMY1 ANKRD13D ANKRD35 ANKRD42 ANKRD50 ANOS1 ANP32A ANP32D ANTXR1 AP1B1 AP2A2 AP2S1 APBB1IP
APEH APLN APLP2 APMAP APOBR APPL2 ARAP1 ARB2A ARFIP1 ARHGAP18 ARHGAP19 ARHGAP21 ARHGAP22 ARHGAP26 ARHGAP35 ARHGAP4 ARHGAP6 ARHGAP9 ARHGDIB ARHGEF15 ARHGEF18 ARHGEF40 ARL11 ARL3 ARL4C
ARL5A ARL6IP4 ARMH1 ARRB2 ARRDC2 ARSG ASAH1 ASB1 ASF1B ASGR1 ASGR2 ASIC1 ATAD2 ATG4C ATG7 ATM ATP1A4 ATP2A3 ATP5IF1 ATP6AP2 ATP6V0A1 ATP6V0D2 ATP6V1F ATP7A ATPSCKMT
ATRN ATRX ATXN1 B3GLCT B3GNT5 B4GAT1 BACE1 BAG4 BAG5 BAIAP2 BCL2L1 BICD2 BIN1 BIN2 BLM BLVRB BMF BNC2 BNIP2 BOD1L1 BPTF BRCA1 BRD1 BRD3 BRD3OS
BRI3BP BRWD1 BTBD2 C16orf96 C1D C1orf162 C20orf96 C2CD2 C3orf62 C5AR1 C5AR2 C6orf89 CABLES1 CACNA2D4 CALCR CALHM2 CALM2 CALU CAMK1 CAMK1D CAMK2G CAMKK1 CANX CAPN2 CAPZB
CARD14 CARD8 CARD9 CARHSP1 CASS4 CASTOR2 CBFB CBL CBX1 CBX2 CBX5 CBX8 CCDC106 CCDC149 CCDC15 CCDC18 CCDC91 CCDC9B CCN3 CCNI CCNY CCP110 CCSAP CD101 CD109
CD163L1 CD180 CD209 CD22 CD28 CD300LF CD302 CD36 CD4 CD68 CD81 CD9 CD93 CDCA7L CDK19 CDK5RAP2 CDKN1C CDR2L CEBPA CEBPD CELF6 CELSR1 CELSR2 CEP120 CEP128
CEP131 CEP170 CEP41 CEP43 CEP44 CERK CHD1L CHD4 CHD9 CHID1 CHRND CHST13 CHST14 CIAO1 CIITA CIMIP2A CITED2 CKAP2 CKAP5 CLCN3 CLCN5 CLDN19 CLEC12A CLEC1B CLEC3B
CLEC5A CLEC7A CLIP4 CLN3 CLN6 CLN8 CLOCK CLSTN1 CLTCL1 CMBL CMPK1 CMTM3 CMTM4 CMTM7 CMTM8 CNNM2 CNNM3 CNOT3 CNOT6L CNPY3 CNRIP1 CNTROB COG8 COL23A1 COLEC12
COLGALT1 COPZ1 COQ2 COQ6 COQ9 CORO1C COTL1 CPNE2 CPNE3 CPOX CPQ CPSF1 CPT1A CPVL CREB3L2 CREBL2 CRTAP CRTC3 CRYBB1 CRYL1 CSF1R CSGALNACT2 CSNK1E CTDSP1 CTNNBIP1
CTNND1 CTR9 CTSD CUX1 CXCL16 CXXC5 CYB5R1 CYBB CYBRD1 CYP27A1 CYP2U1 CYTH3 DAB2 DAGLB DBF4 DCAF12 DCAF4 DCUN1D4 DDB1 DDX20 DDX41 DDX46 DEDD2 DEF6 DEF8
DEGS1 DENND11 DENND1C DENND4C DENND5B DEPTOR DEXI DGCR6L DGKD DHRS3 DHX29 DHX32 DHX40 DHX57 DIP2A DIS3L2 DISP1 DLL1 DMAC1 DNAAF11 DNAAF5 DNAI7 DNAJC4 DNAL1 DNAL4
DNM2 DNMBP DNMT1 DNMT3A DNPEP DNPH1 DOCK1 DOCK10 DOCK11 DOCK2 DOCK5 DOK2 DOK3 DPEP2 DPP8 DPY19L1 DPY19L3 DRAM2 DRC10 DTNA DTWD1 DVL1 DYM DYNC2H1 DYRK1B
DYRK2 DYRK4 ECHDC1 EEF2K EEIG2 EEPD1 EFCAB11 EIF2AK4 EIF2D EIF3A EIF3K EIF4B EIF4EBP1 EIF4EBP2 EIF4G3 ELMO1 ELMOD2 EMILIN2 EMSY ENC1 ENKD1 ENOSF1 ENOX1 EPAS1 EPHB2
EPHB3 EPHX1 EPN1 EPS8 ERCC1 ERCC2 ERCC4 ERCC6 ERGIC2 ERLIN2 ERMAP ERMP1 ERP29 ESAM ESYT1 ESYT2 ETF1 ETV1 EVA1B EVI2A EVI2B EVI5 EVI5L EXOC3 EYA2
FAM117B FAM120A FAM120B FAM13A FAM168B FAM204A FAM20C FAM53B FAM78A FAXDC2 FBL FBLN5 FBXO3 FBXW11 FBXW2 FBXW9 FCGR3B FCGRT FCHO2 FES FEZ2 FFAR4 FGD3 FGD4 FGD5
FHOD1 FITM2 FKBP15 FLII FN1 FOCAD FOS FOXN3 FOXO4 FOXP4 FOXRED2 FPR3 FRAT1 FRAT2 FRMD4A FRMD4B FRY FTL FTO FUCA1 FXYD5 FXYD6-FXYD2 FYB1 GAA GAB3
GABARAP GABPA GAL3ST4 GALC GALM GALNT1 GALNT11 GAN GAPT GAPVD1 GAS2L1 GAS2L3 GAS7 GASK1B GATM GCHFR GCLC GCNT1 GCSH GDAP2 GDE1 GGA1 GGA2 GGTLC2 GHDC
GID8 GIT2 GLCCI1 GLCE GLG1 GLIPR1 GLMP GLT8D1 GLYAT GMPS GNAQ GNAS GNB5 GNG12 GNG7 GNL1 GNPDA1 GOLGA3 GOLGB1 GOLIM4 GOLM2 GON7 GPAM GPATCH11 GPATCH2L
GPCPD1 GPNMB GPR155 GPR34 GPR35 GPR65 GPR82 GPRIN3 GPX1 GRAMD4 GRB2 GRID1 GRK6 GSDMA GSN H1-1 H2AZ2 H3C7 H4C15 HACD2 HACL2 HADH HADHB HASPIN HAT1
HAUS8 HCLS1 HDAC3 HDAC5 HDLBP HEATR5B HEBP1 HECA HECTD1 HERC1 HERC2 HERPUD1 HEXB HFE HGSNAT HHEX HIPK2 HIVEP3 HLA-DMA HLA-DMB HLTF HMGB1 HMGB2 HMOX1 HNMT
HOMER3 HOOK3 HPCAL1 HPS3 HPSE HR HS1BP3 HS2ST1 HS3ST1 HS3ST2 HSD17B4 HSF2 HTR7 HTRA1 HVCN1 IDH2 IER5L IFFO1 IFI30 IFNGR1 IFT122 IFT140 IFT172 IFT22 IFT38
IFT54 IGFALS IGSF22 IL16 ILF3 IMMT IMPA2 INAFM2 INCENP INIP INKA2 INPP4A INPP5D INSR INTS8 IP6K1 IPO4 IPO8 IQCE IRAG2 IRAK1 IRF2BP2 IRF2BPL IRS2 ITCH
ITGA4 ITGB2 ITGB5 ITGB7 ITM2C ITPK1 ITSN1 JAKMIP2 JAM3 JAML JARID2 JMJD8 JMY JRK KAT6B KAT8 KATNB1 KATNIP KBTBD7 KCNAB2 KCNE3 KCNH8 KCNJ5 KCNK13 KCNK6
KCNN4 KCNQ1 KCTD12 KCTD7 KDELR2 KDM3A KIAA0232 KIAA0513 KIAA0930 KIAA1143 KIF13B KIF16B KIF20B KIF24 KIFC3 KIZ KLC4 KLF7 KLHDC3 KLHDC8B KLHL22 KLHL24 KLHL36 KLHL7 KMT5A
KMT5B KNSTRN KRABD3 LACC1 LAMTOR4 LAPTM5 LASP1 LBR LCLAT1 LCORL LDB2 LDLRAD4 LFNG LGMN LGR4 LHPP LILRB5 LIMD2 LINGO3 LLGL1 LMF1 LMNA LMNB2 LMO2 LMTK1
LNPK LOC124905743 LONP2 LOXL3 LPP LRATD2 LRIG1 LRP5 LRPAP1 LRRC25 LRRC4 LRRC8D LSM14B LSM5 LTA4H LTC4S LYL1 LYPLAL1 LYSET LZIC LZTFL1 MACROD1 MACROH2A1 MAD1L1 MAEA
MAF MAF1 MAFB MALT1 MAML3 MAN1A2 MAN2A2 MAP3K2 MAP3K21 MAP3K3 MAPK1 MAPK13 MAPKAP1 MAPRE2 MARF1 MAST3 MAZ MBD4 MBNL2 MBNL3 MBOAT1 MBTD1 MCM4 MCM7 MCOLN1
MECR MEF2C MEF2D MEGF8 MEGF9 MELTF MERTK METTL21A MFNG MFSD1 MGAT4A MGAT4B MGAT5 MGMT MIA3 MIDEAS MIOS MIS18BP1 MKNK1 MLEC MLST8 MLXIP MMD MNMIP1 MNT
MOB3A MOCS2 MPC1 MPEG1 MPZ MRC1 MRC2 MRGBP MRO MROH7 MRTFB MS4A14 MS4A4A MS4A6A MS4A7 MSI2 MSR1 MSRA MTFR1 MTM1 MTMR10 MTMR12 MTMR3 MTOR MTREX
MTSS2 MXD4 MYC MYCBP MYCL MYO15B MYO18B MYO1F MYO7A MYO9B MYOM1 MZF1 NAA16 NAB2 NAGA NAIP NARS1 NBAS NCAPD3 NCAPH NCBP3 NCF2 NCKAP1L NCKAP5L NCOR2
NDC1 NDFIP1 NDRG3 NDUFB10 NDUFB2 NDUFS1 NEK4 NELFE NF2 NFATC3 NFIA NFXL1 NFYB NHSL1 NHSL2 NIBAN2 NISCH NLRC4 NLRP1 NMRAL1 NOAZFP NOTCH1 NOTCH3 NOXA1 NPC2
NPIPB9 NPL NPTX1 NRP1 NSD2 NSMF NT5DC2 NTAN1 NTPCR NUDT1 NUDT3 NUDT4 NUDT5 NUMA1 NUP214 NUP85 OAZ3 OBSCN ODF2 OLFML2B OLFML3 OPHN1 OR2T7 OR5B21 OSBPL11
OSGEP OTULINL P2RY6 PACS2 PADI2 PAFAH2 PALD1 PAPOLA PAPSS1 PAQR4 PAQR5 PAQR8 PARP1 PARP2 PARVG PAXBP1 PBX3 PCBP2 PCCA PCDHB11 PCDHB16 PCGF6 PCM1 PCMT1 PCMTD2
PCNT PCSK6 PCYOX1 PDCD6 PDE4A PDGFC PDK3 PDK4 PDLIM7 PDXDC1 PDXK PDZD8 PEAK3 PECAM1 PELI2 PEX6 PFKFB2 PGAP3 PGBD5 PGPEP1 PHACTR1 PHC2 PHETA1 PHF12 PHF20L1
PHKA2 PHLDA1 PHOSPHO1 PHYHIP PI4KA PIGN PIGU PIK3CG PIK3IP1 PIK3R1 PIK3R5 PIKFYVE PINK1 PIPOX PITHD1 PJA2 PKIB PKN1 PKP4 PLA2G12A PLA2G15 PLAU PLCB2 PLEC PLEKHH3
PLEKHO2 PLIN2 PLIN5 PLOD1 PLOD3 PLPP4 PLPPR3 PLXDC2 PLXNB2 PLXNC1 PMEPA1 PMF1-BGLAP PMFBP1 POC5 POLA1 POLD1 POLD2 POLE3 POLR1A POLR3GL POMT2 PPAN-P2RY11 PPARD PPIP5K2 PPM1A
PPM1L PPP1CA PPP1CC PPP3CA PPP3R1 PPP6R1 PPT1 PRADC1 PRAM1 PRDX1 PREX1 PRG2 PRKACB PRKCA PRKDC PRMT3 PRNP PROC PRPF19 PRPF38B PRPF8 PRPS1L1 PRR5L PRRC1 PRRC2B
PRSS51 PRUNE2 PRX PSCA PSIP1 PSMA7 PSME4 PSRC1 PTDSS1 PTDSS2 PTGFRN PTGR3 PTGS1 PTMA PTPMT1 PTPN11 PTPN18 PTPN22 PTPN6 PTPRM PUM2 PVALB PXK PXMP2 PYCARD
PYGL PYGO2 QARS1 QKI QPRT RAB11FIP1 RAB11FIP3 RAB31 RAB33B RAB3IL1 RAB42 RAB4A RAB5C RAB7B RABGAP1 RAD18 RAD51AP1 RALGAPA2 RALGDS RANBP2 RAP1A RAPH1 RARA RASA3 RASAL1
RASGRP4 RASSF2 RBL1 RBL2 RBM15B RBM33 RBP1 RCAN2 RCBTB2 RCC1 RCOR1 RDH10 REEP4 REPS2 RETREG2 REV3L RFC5 RFX1 RFX7 RGS10 RGS12 RGS18 RGS19 RHOBTB1 RHOD
RHOT1 RIMBP3B RIMKLA RIN2 RIN3 RITA1 RMND5A RNASE12 RNASE4 RNASE6 RNASEL RNASET2 RNF125 RNF130 RNF141 RNF166 RNF168 RNF187 RNF40 RNF44 RNPEPL1 RPGR RPL22 RPL36A RPS6KA1
RRAGB RREB1 RRM1 RSRC1 RTL10 RTL5 RTL6 RTN3 RUVBL2 RXRA RXRB S100A5 S100B S1PR2 SAC3D1 SACS SAMD1 SAMD13 SAMHD1 SAP30L SARAF SATB1 SCAF11 SCAMP2 SCAMP4
SDC2 SDCCAG8 SEC14L1 SEC16A SEC63 SELENOP SEMA3G SEMA6B SEPSECS SEPTIN2 SERP1 SERPINB11 SERPINE1 SETD3 SETD7 SETDB2 SFT2D1 SFTPA2 SGK1 SGMS2 SGPL1 SGSH SH2B3 SH3BP4 SH3GL1
SH3KBP1 SH3PXD2A SH3RF1 SH3TC1 SHB SHLD2 SHMT2 SHPK SHPRH SIK2 SIMC1 SIPA1L2 SIPA1L3 SKAP2 SKI SLC11A1 SLC12A2 SLC12A6 SLC16A1 SLC16A6 SLC17A5 SLC19A1 SLC22A15 SLC22A5 SLC23A1
SLC25A42 SLC26A11 SLC27A1 SLC2A4RG SLC2A8 SLC2A9 SLC35F6 SLC36A1 SLC37A2 SLC38A6 SLC39A10 SLC40A1 SLC45A3 SLC45A4 SLC46A1 SLC46A2 SLC46A3 SLC49A4 SLC4A7 SLC66A2 SLC6A4 SLC6A6 SLC6A8 SLC7A6 SLC7A8
SLC8B1 SLC9A7 SLCO2B1 SLFN11 SMAD5 SMAD6 SMARCA2 SMARCC1 SMARCD2 SMKR1 SMURF2 SMYD2 SNCA SND1 SNRNP200 SNRPN SNTA1 SNU13 SNX1 SNX13 SNX2 SNX24 SNX29 SNX30 SNX5
SNX8 SOCS6 SORL1 SOS1 SOWAHC SOWAHD SOX12 SP3 SPA17 SPATA7 SPCS3 SPEGNB SPG21 SPIC SPICE1 SPIRE1 SPNS1 SPOPL SPPL2B SPPL3 SRGAP2 SRPK2 SSBP2 SSBP3 SSR2
SSRP1 ST3GAL6 STARD13 STARD3 STAT5B STK11IP STK24 STK32C STK36 STT3B STX10 STX2 STX7 STXBP1 SUCLG2 SUDS3 SUFU SUN2 SVBP SYAP1 SYK SYNE1 SYNGAP1 SYNJ1 SYNJ2BP
TACC1 TACC3 TAF1 TANC2 TAOK2 TARBP1 TASL TATDN2 TBC1D10C TBC1D14 TBC1D2 TBC1D22A TBC1D3K TBC1D5 TBC1D9B TBCD TBX1 TBXAS1 TCF7L1 TCHP TDP1 TECR TET3 TFAP4 TFCP2L1
TFDP1 TGFB2 TGFBI TGFBR1 TGFBR2 THADA THBD THBS1 THRA THYN1 TIAM1 TIFAB TIGAR TIMM21 TIMP2 TIPE1 TIPE3 TK2 TLE3 TLN1 TLR5 TLR6 TM6SF1 TM7SF3 TM9SF3
TMC8 TMED10 TMEM119 TMEM163 TMEM170B TMEM201 TMEM218 TMEM223 TMEM243 TMEM273 TMEM37 TMEM51 TMEM65 TMEM86A TMEM94 TMIGD3 TMPO TMT1A TNFRSF11A TNFRSF21 TNFSF12 TNFSF12-TNFSF13 TNFSF13 TNFSF8 TNKS
TNNC2 TNRC18 TNRC6B TOMM20 TOPORS TP53BP1 TP53INP1 TPBGL TPCN1 TPD52L2 TPP2 TPRG1L TPST2 TRAF7 TRAK1 TRAPPC6A TRAPPC9 TRDMT1 TREM2 TREML1 TRERF1 TRIM8 TRIO TRIQK TRIT1
TRPS1 TRRAP TSC2 TSHZ1 TSHZ3 TSPAN15 TTC13 TTC3 TTC5 TTC7A TTC8 TTLL10 TTLL12 TTYH3 TUBGCP2 TUFM TULP4 TXNDC12 TXNDC16 UBAC1 UBAC2 UBASH3B UBE2H UBE3D UBE4B
UBN1 UBN2 UBR5 UBR7 UBXN11 UBXN7 UGGT1 UHRF1 ULK1 UNC119B UQCC5 USF2 USP22 USP25 USP3 USP4 USP8 UTRN VAMP4 VASH1 VASP VAT1 VAV1 VAV3 VDAC2
VEGFB VPS13D VPS26B VPS39 VPS45 VSIR VTI1B WAS WBP1L WDFY3 WDPCP WDR11 WDR12 WDR26 WDR35 WDR7 WDR81 WDR91 WDTC1 WIPF1 WIPI2 WLS WWP1 XPNPEP3 XPO7
XPOT XRCC1 XYLT1 YIF1B YIPF4 YLPM1 YPEL1 YPEL3 YY1 ZBED11 ZBED4 ZBTB1 ZBTB11 ZBTB14 ZBTB34 ZBTB4 ZBTB40 ZBTB44 ZBTB48 ZBTB7B ZC3H13 ZCCHC14 ZCCHC24 ZDHHC14 ZDHHC7
ZEB1 ZFAT ZFHX3 ZFP36L2 ZHX3 ZMIZ1 ZMYM2 ZMYM3 ZMYND15 ZNF106 ZNF214 ZNF217 ZNF280D ZNF304 ZNF318 ZNF319 ZNF324 ZNF331 ZNF358 ZNF385A ZNF395 ZNF467 ZNF503 ZNF511 ZNF516
ZNF518B ZNF528 ZNF529 ZNF548 ZNF549 ZNF551 ZNF561 ZNF570 ZNF584 ZNF592 ZNF609 ZNF615 ZNF616 ZNF641 ZNF652 ZNF677 ZNF704 ZNF706 ZNF75D ZNF768 ZNF780A ZNF805 ZNF808 ZNF813 ZNF836
ZSWIM6 ZYG11B ZZEF1
